# SATB2 OE MOUSE GSE17490 CREEDSID GENE 2227

Organism: Mus musculus
Source: Enrichr library TF Perturbations Followed by Expression
Set type: genes differentially expressed after knockdown, knockout, mutation or overexpression of the named gene
Resource: http://www.ncbi.nlm.nih.gov/geo/

Up-regulated or higher (129):
A1bg, Acot1, Acsl4, Adgrl2, Alox12, Mak, Anxa1, Ap3m2, Ark2c, Atp1b1, Cacng7, Cat, Cby2, Ccdc137, Ccin, Ccn1, Ccr8, Cd177, Cd7, Cdh3, Cimip2b, Cldnd2, Cnn2, Cobl, Coil,
Commd9, Cpne8, Cspp1, Cyp26a1, Dimt1, Dnajc28, Dnmt3a, Dpp4, Dppa3, Dpysl3, Dusp4, Dusp6, Ei24, Enpp2, Ermp1, Fbxo34, Fgfbp1, Frmd5, Fzd7, Gbp2, Gcgr, Glrx, Glrx3, Golt1a, Gpx2,
Gsto1, Hsh2d, Ipp, Iqgap1, Irf2bp2, Kctd2, Klf2, Krtap12-1, Krtap21-1, Ldhb, Lin7a, Lrp2, Ltc4s, Lyn, Magee1, Mc3r, Mcam, Mme, Morc1, Morc4, Mreg, Msmb, Nmur2, Npbwr1, Nqo1,
Nudt10, Nudt11, Odf2l, Otx2, Pdzrn4, Peg10, Phyh, Pigp, Pih1d2, Pim1, Pla2g7, Pom121, Ptp4a3, Ptprg, Rbpms2, Rfpl4, Rita1, Rybp, Sack1a, Satb2, Sdc4, Serinc4, Serinc5, Sgcb, Sirt1,
Slc10a1, Slc29a1, Slc39a2, Slc41a2, Slc9a3, Snord37, Sp140, Sprr2e, Spsb4, Stk17b, Stx3, Sycp3, TAAR3P, Taar9, Tarm1, Tceal5, Tmem14a, Tnik, Trim31, Trim32, Trim36, TRIM75P, Ttc39c, Ube3b, Ung,
Vangl1, Vegfd, Wasf2, Zfand3

Down-regulated or lower (174):
A2m, Dcc, Ackr5, Actrt3, Adamts6, Adap1, Adm, Agtr1a, Aldoc, Alkbh5, Ankrd37, Arl14, Barx2, Bbs12, Bhlhe40, Bnip3, Hpca, Ccdc89, Cdh12, Cdyl, Cfap70, Ciart, Cldn24, Cpm, Creb3l3,
Cripto, Crlf3, Crygb, Cxcr6, Ddit4, Dleu7, Dmrtc2, Dnah12, Dnmt3l, Edn1, Egln3, Ero1a, Fam162a, Fam50b, Fbxl17, Fcho1, Foxp1, G2e3, Gap43, Glp1r, Gpr152, Gpr22, Gpr84, Grxcr2, Gtf3c2,
GUCY2EP, H2ac4, H2ac6, H4c6, Hamp, Hao1, Higd1a, Hmces, Ifitm1, Igfbp2, Il2, Insig1, Iqcj, Iqub, Jam2, Kcnmb4, Kif23, Kir3dl1, Klf10, Klf4, Klf8, Krt16, Krt19, Krtap19-1, Ldha,
Lefty1, Lrrc10b, Lrrc23, Lrrc63, Lrrd1, Lrrn4cl, Magea5, Magohb, Meiob, Mir25, Mir302c, Mir302d, Mir450b, Mirlet7g, Mpzl2, Mrpl34, Ms4a2, Mtcl3, Mtmr11, Mtss2, Myh6, Myl3, Nap1l3, Ndrg1, Ndufa9,
Nos2, Npc1, Npvf, Nr0b1, Nupr1, P4ha1, Padi1, Pcbd1, Pcnp, Pcsk9, Pcyt1b, Pdgfc, Pex2, Pfkl, Pfkp, Pgk1, Pgm2, Pkp2, Pln, Plod2, Pmp2, Prelid2, Prelp, Prtn3, Prxl2c,
Ptrhd1, Pvr, Rag2, Rassf10, Rcor2, Rdh16, Rnd2, Rspo2, Rspo3, Saa2, Sall1, Scp2d1, Serpinb7, Shc1, Sim1, Skil, Slc10a4, Slc16a3, Slc25a2, Slc38a3, Slc51b, Smagp, Smpx, Sms, Smtnl2,
Snord1b, Sox11, Sphkap, Sst, Stc2, Stmn2, Taf9b, Tdo2, Tfrc, Tmem209, Tnfsf9, Tor1aip2, Tpi1, Trh, Trpc1, Ttpa, Upp1, Vamp7, Xkr7, Zc3h12d, Zfp57, Zic2, Zic5, Zswim2

Study: GSE17490
